Gene set: LJP006 HS578T 24H-palbociclib-0.37
Species: Homo sapiens
Database: Enrichr library LINCS L1000 Chem Pert
Set type: genes differentially expressed after treatment with a drug or compound
Resource: https://clue.io/

Up-regulated or higher (30):
- PAM (peptidylglycine alpha-amidating monooxygenase)
- PRKCH (protein kinase C eta)
- ZNF589 (zinc finger protein 589)
- ARL6IP5 (ARF like GTPase 6 interacting protein 5)
- CHAC1 (ChaC glutathione specific gamma-glutamylcyclotransferase 1)
- AMFR (autocrine motility factor receptor)
- LGALS3BP (galectin 3 binding protein)
- ADIRF (adipogenesis regulatory factor)
- ZNF91 (zinc finger protein 91)
- H2AC6 (H2A clustered histone 6)
- UROD (uroporphyrinogen decarboxylase)
- ARG2 (arginase 2)
- FILIP1L (filamin A interacting protein 1 like)
- LYN (LYN proto-oncogene, Src family tyrosine kinase)
- TMCC1 (transmembrane and coiled-coil domain family 1)
- DACH1 (dachshund family transcription factor 1)
- TXNIP (thioredoxin interacting protein)
- NEDD9 (neural precursor cell expressed, developmentally down-regulated 9)
- ALDH2 (aldehyde dehydrogenase 2 family member)
- IRF9 (interferon regulatory factor 9)
- DPYSL3 (dihydropyrimidinase like 3)
- DPP4 (dipeptidyl peptidase 4)
- CD55 (CD55 molecule (Cromer blood group))
- IFITM1 (interferon induced transmembrane protein 1)
- NNMT (nicotinamide N-methyltransferase)
- H2BC5 (H2B clustered histone 5)
- DKK3 (dickkopf Wnt signaling pathway inhibitor 3)
- SEL1L3 (SEL1L family member 3)
- RNASE1 (ribonuclease A family member 1, pancreatic)
- LRRC17 (leucine rich repeat containing 17)

Down-regulated or lower (162):
KIF18B, NET1, CDCA4, MCM3, BARD1, CENPA, NEK2, KIF23, LAMA3, PRIM1, YKT6, CKAP2, SNAP25, HMGB2, RRM1, SPARCL1, DNMT1, DEK, FEN1, NCAPG, NUSAP1, DLGAP5, RFC2, EZH2, BUB1,
CD24, LBR, MELK, TMPO, MYBL1, MCM2, TYMS, CKS1B, RACGAP1, PRC1, CEP55, NCAPG2, TPX2, DSCC1, KIFC1, MCM7, MAFB, PEG10, ACACB, AURKB, RNASEH2A, CDC20, UBE2S, LIG1, SFRP1,
RRM2, MCM5, CENPF, RFC4, FANCG, CLEC11A, PLK4, ALDH3A1, GINS2, NDC80, FOSL1, CDC25A, LMNB2, PLK1, SPC25, IGFBP4, CDK1, NRN1, PCNA, TOP2A, DTL, CASP8AP2, CDK2, DHFR, CCNA2,
SMCHD1, PIMREG, FBXO5, CDCA3, SHCBP1, CBX5, CDT1, NCAPH, TROAP, RARRES1, ATF5, LMNB1, ESPL1, PCLAF, CCNF, FANCI, RAD51AP1, MAD2L1, SOSTDC1, HOXC6, MUC5AC, TK1, DNAJC9, TMSB15A, MCM10,
BRCA1, ATAD2, CD83, KIF11, MYBL2, MCM6, GINS1, SUV39H1, MCM4, KRT19, KIF20A, UBR7, ARL6IP1, POLA2, H2AX, KRT6B, KIF15, STMN1, GTSE1, SMC2, CDC7, DCK, RGCC, BUB1B, NEMP1,
CENPE, ASPM, CDCA8, DEPDC1, CDKN2C, NEIL3, TMEM97, KIF14, ZWINT, HAT1, UBE2C, H2AZ2, PBK, CENPU, GMNN, SMC4, KIF4A, MKI67, HJURP, HMMR, DBF4, TIMELESS, FAM111A, BIRC5, TTK,
CSTA, TACC3, CIT, NSD2, RFC3, CDC6, CDKN3, TCN1, ECT2, ASF1B, PTTG1, FOXM1
